# Hpv-Positive Copy Number Pik3Ca GSE74927 1

Organism: Homo sapiens
Source: Enrichr library RNAseq Automatic GEO Signatures Human
Set type: genes differentially expressed between conditions of a GEO RNA-seq study

Up-regulated or higher (250):
ABCA17P, AC006014.8, ACSL6, ADAM28, AGL, ALG6, AMY2B, APOBEC3C, ARHGEF33, ASF1B, ATP6AP1L, ATXN7, BCL11A, BCOR, BRME1, BRWD1, C19orf38, C2orf15, C3orf70, C5, CARF, CASP2, CBX5, CBX7, CCDC125,
CCHCR1, CCNE2, CDC7, CDKN2A, CDKN2C, CELF4, CENPK, CEP44, CEP78, CEPT1, CH507-9B2.1, CHAF1B, CHDH, CHMP7, CIDEB, CLDN10, CNTLN, CPEB1, CRBN, CREB3L4, CYP4X1, CYP4Z1, DENND2D, DHFR, DHRS3,
DNAAF11, DNMT1, DOC2B, DONSON, DRC9, DYRK1A, ECHDC2, EEIG2, ELF2, EMC3-AS1, ENTPD4, EPB41, EPHX3, ERI1, FAM111B, FAM221A, FAM222A, FANCD2, FANCL, FIGNL1, FOXRED2, GATM, GEN1, GLS2, GOLT1A,
GPR137C, GRIN2C, HELLS, HENMT1, HESX1, HIPK1, HLCS, HMGB2, HMSD, HMX2, HS3ST4, ICA1, IKBKE, IKZF3, IL17RB, INA, INTS9, ITSN2, JADE1, KCNS1, KEL, KIF24, KLB, KLHL35, KLRF1,
KRT15, LDHC, LIG1, LIN54, LIPE, LMNB1, LMO4, MAGI3, MAJIN, MAT2B, MCM2, MCM6, MCPH1, MEI1, MEIS1, MGA, MNS1, MUC16, MYO3A, N4BP2L1, N4BP3, NCOA2, NGLY1, NKX2-3, NOTCH1,
NR1D2, NR2C2, NSUN7, OGFRL1, OGG1, OXNAD1, PBX1, PCLO, PCM1, PCNA, PCNT, PCP2, PDIK1L, PER3, PGPEP1, PHACTR4, PIAS2, PIK3R3, PNMA3, PODXL2, POLA1, POLD3, POLH, PPM1M, PPWD1,
PRDM15, PRDM2, PRSS12, PRSS36, PSIP1, PSTK, PTGR3, RAD18, RAD9B, RANBP17, RBBP4, RBBP9, RIBC2, RMND5B, RNF32, RNPC3, RP11-175P13.3, RP11-33B1.1, RP11-381E24.1, RPA2, RPRD2, RSRP1, S100PBP, SAP30, SCML2,
SCYL3, SEPSECS, SH2D4A, SLC25A23, SLC25A40, SLC25A41, SLC35E2B, SLF1, SMARCA2, SMC1B, SMPDL3B, SOX30, SP1, SP9, SREK1, SSX2IP, STAG3, STAT5A, SUSD4, SVIP, SYCE2, SYCP2, SYNGR3, SYNJ1, TACR2,
TASOR, TCAM1P, TCEANC2, TCF19, TCP11, TESK2, THAP9, TIFA, TLR5, TLX2, TLX3, TMCO4, TMEM80, TMPO, TMPRSS2, TMSB4Y, TMTC2, TRAF3IP3, TXLNA, TXNDC16, TYMS, UBXN11, UPB1, USP4, VHL,
WDR48, WDR76, WDTC1, WNK3, WRAP73, XPC, XPO7, XRCC1, YBX2, YPEL1, ZFR2, ZMAT1, ZNF367, ZNF396, ZNF41, ZNF420, ZNF473, ZNF541, ZNF554, ZNF619, ZNF620, ZNF718, ZNF876P, ZNF879, ZYG11A

Down-regulated or lower (250):
ABL2, AC005682.6, AC073333.1, ACTN1, ACVR1, ADAMTS15, ADSL, AGPAT4, AHNAK2, ARHGDIA, ARL4D, B4GALNT3, BFSP1, BOLA3, BRI3, BRMS1, C11orf24, C11orf96, C5orf46, C6orf15, CAP2, CAV1, CAV2, CAVIN1, CCDC85B,
CCDC86, CCNA1, CCNQ, CCT5, CD276, CD44, CDH13, CDK6, CDSN, CFAP251, CFAP263, CFL1, CHGB, CHPF, CLCF1, COL12A1, COL4A6, COPS7A, CORO1C, CREB5, CREG2, CSNK2A2, CTDNEP1, CTSV, CTTN,
CXCL14, CYB5R3, CYP26B1, DCUN1D5, DDX10, DESI1, DIRAS1, DKK3, DLX1, DNAAF9, DNAJC6, DPF1, DRAP1, DUSP14, DYNC1H1, EFNB3, EML1, ENDOD1, ERFE, F2RL1, FARSB, FBLIM1, FKBP9, FOSL1, FURIN,
GALNS, GALNT6, GARS1, GBX2, GJB6, GLI1, GOLGA7B, GSTO1, HECW1, HMBS, HMGA2, HOMER3, HOXB7, HSP90AB1, HSPA12A, HSPB3, HTR1D, HTR7, HTRA1, IBSP, IGF2BP2, IGFL2, IGFN1, IL31RA, IMPDH1,
INHBA, INPP5A, ITGA5, ITPRID2, KDELR2, KHDC1L, KIAA0930, KIRREL1, KLC1, KLC3, KLF10, KLF7, KLK10, KRT17, KRT75, KRT9, L3HYPDH, LPCAT1, LRRC59, LTBR, MAP4K4, MARK3, MARK4, MED10, MEMO1,
MET, METTL1, MISFA, MLF2, MMP1, MMP3, MN1, MRPL36, MSANTD3, MSX2, MTHFD1L, MUCL1, MYO5A, NAA10, NAV1, NDEL1, NDUFS6, NEDD4, NGF, NKX2-8, NME2, NOP2, NPM3, NQO1, NSUN2,
NUTF2, OGFOD1, OR7E38P, PAFAH1B2, PCDHGC3, PCGF1, PDGFB, PDIA4, PES1, PFN1, PHF23, PI15, PITX2, PLTP, PMEPA1, PMM2, PPP1R14B, PRKCA, PROC, PRSS23, PSMB5, PSMC1, PSORS1C1, PTHLH, PTPRD,
PTS, PUS7, PVR, PYGL, RAB11FIP5, RGS20, RHOBTB1, RP9P, RPSAP52, RRAS2, RTKN, RTN4, SART1, SCYL1, SERPINE1, SERPINH1, SETD3, SH2D5, SHANK2, SHC1, SHISAL1, SIAH1, SLC35E4, SLC3A2, SLC4A3,
SLC6A2, SLC7A5, SLC7A8, SMOX, SMTN, SPOCK1, SPON2, SPRED3, SPRR2G, SPRYD3, SRI, STIP1, STON2, STRAP, SULF2, TAF1D, TARS1, TBL2, TCEAL4, TEAD4, TGFBI, TIMP3, TMEM256-PLSCR3, TNC, TNFRSF12A,
TNFRSF1A, TOP1MT, TPPP3, TRIO, TRPC4, TRPV3, TTC7B, TUBA4A, TUBB2A, TUBB3, TUBB6, UBE2F, UBE2L3, UBE2V1, UBTD1, UFSP1, USB1, WDFY2, WTAPP1, XPR1, YIF1A, ZBED2, ZDHHC9, ZNF622, ZPR1

Study: GSE74927
